Organism: Homo sapiens
Source: CM4AI KOLF21J CRISPRi Gene Perturbation Atlas, Harmonizome

Up-regulated genes (220):
ABCG8, ADRA2A, ADTRP, AHR, AMN, ANAPC13, ANKRD33, ANO3, ANXA8, APOBEC4, APOF, AQP1, ARGFX, ASB14, ASCL3, ATP2A3, ATXN2L, B3GNT5, B3GNT8, BATF2, BEND3, BIRC2, BRDT, C11orf97, C15orf62,
C2CD4B, CBY2, CCDC27, CCDC28B, CCDC38, CCL24, CCN6, CD27, CDCP2, CDH19, CFAP276, CHI3L1, CIROZ, CPNE5, CREB3L3, CREG2, CRHR1, CST11, CT55, CUL1, CX3CL1, CYP26A1, CYP2C19, CYP4B1, DBX2,
DCDC2, DLEC1, DNAAF6, DNAJC17, DQX1, DSC1, EDAR, EPCIP, EPO, ERAP2, EXOC3L1, FASTKD1, FBXO31, FBXO47, FGF7, FGFBP1, FLAD1, FRS3, FUT8, FZD1, GCGR, GJC2, GLB1L2, GNS, GOLGA7B,
GOLGA8N, GOLGA8R, GP1BB, GPATCH3, GPR149, GPR22, GPR35, GRAP2, GRAPL, GREM1, GSTM5, HINFP, HOMER3, HYAL2, IGSF10, IGSF22, IL9R, INSRR, KCNJ15, KCNJ4, LDHC, LOC122539214, LOC124900192, LOC124906010, LRCOL1,
LRRC36, LRRC74B, LRRK2, LRRN4, MAB21L1, MAGIX, MECP2, MED20, METTL8, MGA, MLN, MRO, MRPL2, MSX1, MSX2, MYT1L, MZB1, NAF1, NDE1, NDUFV1, NEMP1, NKX2-5, NME5, NPC1, NPIPB8,
NRN1, OR11G2, OR13A1, OR1C1, OR1F1, OR2A25, OR2L3, PCDHA11, PGA5, PLA2G10, PLA2G2A, PLA2G5, PLD1, POTEA, POTEE, POTEJ, POU2F3, PPP1R17, PPP1R3G, PRAMEF20, PRDM16, PRG2, PRKAA2, PRM1, PRM2,
PROSER1, PRRX1, PSG8, PTCH2, PTPRN, PYM1, RAPSN, RCC1, RFX6, RHCE, RNF222, RYK, SAG, SBK3, SCN3A, SELPLG, SENP3, SETSIP, SGSM2, SHISA7, SHISAL2B, SIX4, SLC17A6, SLC22A2, SLC26A9,
SLC6A17, SLITRK1, SLITRK3, SMIM17, SMIM18, SMPD3, SOST, SP100, SPRED2, SPX, SYT4, TBC1D3L, TBX3, TEX55, TM4SF19, TMEM204, TMIE, TMIGD3, TMOD4, TNFSF13, TNFSF15, TNMD, TNS4, TP53RK, TRIM31,
TRIM50, TRIM55, TRPA1, TRPC5OS, TSNAXIP1, TTC16, TWF1, TWIST1, ULBP1, VEGFD, VTCN1, WAPL, WNK4, YIPF7, ZFP36L1, ZIM2, ZNF157, ZNF236, ZNF670, ZNF831

Silenced gene: PPP6R1
